Gene list: Wfs1 KO mouse GSE15293 sample 1680
Species: Mus musculus
Database: Enrichr library Gene Perturbations from GEO
Study: GSE15293
Set type: genes differentially expressed after knockdown, knockout, mutation or overexpression of the named gene
Resource: http://www.ncbi.nlm.nih.gov/geo/

Up-regulated or higher (248):
1500035N22Rik, 1700022A21Rik, 1700022F17Rik, 1700060J05Rik, 1700111N16Rik, 1810058N15Rik, 1810062G17Rik, 2010010I01Rik, 2010315B03Rik, 2610008G14Rik, 4831440E17Rik, 4922502N22Rik, 4930515I15, 4930526I15Rik, 4930542C12Rik, 4930568G15Rik, 4930571B16Rik, 4930578I06Rik, 4933435E02Rik, Grp, 5730471H19Rik, 5930405F01Rik, 6720422M22Rik, 7030407O06Rik, 9330111N05Rik,
9530036O11Rik, A330043J11Rik, A430108G06Rik, A830021M18Rik, A930007D18Rik, AA914427, Abhd1, Adamtsl3, Adat2, Adra2a, AI605517, Alyreffm10, Amacr, Ankrd33b, Anxa8, Apaf1, Arhgap45, Arl15, Armc7, Arrdc5, Atf3, Atp10d, Atp6v1c2, AU014678, AV099323,
B230303A05Rik, Barx1, Barx2, BC023969, Bcat2, Bcl3, Bfsp2, C030014I23Rik, C4b, C530005A16Rik, Cabp7, Capn3, Capsl, Catspere2, Cbr2, Ccdc88b, Cd19, Cd300lf, Cd3d, Cfap45, Chrna2, Chtf18, Ckap2, Cox18, Crhbp,
Crlf1, Crybb1, Cthrc1, D030055H07Rik, D3Ertd162e, Dgkg, Dlx1, Dnaaf19, Drc1, Drc12, Eml2, Endou, Erbb2, Erbb4, Ercc6, Fam170b, Fam186a, Fam98b, Fbln7, Fgfbp3, Fhad1, Fibcd1, Fstl3, Gatm, Gh,
Gins4, Gipc3, Gm13446, Gm20083, Gm2090, Gm3402, Gm3458, Gm6756, Gm7788, Gpr15lg, Gramd1c, Grifin, H1f8, H2-M9, H2-T11-ps, Hes5, Hhex, Hoxb13, Hoxd12, Icam4, Ifi44, Ifna5, Kcnn1, Khdrbs2, Kif26b,
Klk1b5, Kpna7, Krabd5, Krtdap, Lad1, Ldb2, Lgals3bp, Lgi4, Lhpp, LOC102633824, Lsg1, Magt1, Map3k6, Mapk1, Mapre1, Max, Mindy4, Mir100hg, Mnmip1, Mns1, Mob3a, Msmb, Muc2, Mybph, Nlrx1,
Nme6, Nudt21, Nxph2, Ocel1, Ociad1, Olfml3, P2rx5, P2ry1, Pabpn1l, Pafah1b3, Pakap, Pam, Pbld1, Pcdhb19, Pcid2, Pcsk9, Pgm1, Phlda2, Pip5k1a, Plin4, Poli, Rbp7, Pom121l12, Pomc, Prelp,
Prkag2os1, Prph, Prr16, Prr30, Prrx2, Pstpip1, Ptx4, Pygl, R74862, Rhpn1, Rlbp1, Rnase1, Rps4l, Rsph3b, Sap30, Serpina3g, Sfn, Sirt4, Slamf9, Slc2a12, Slc38a12, Slc6a11, Slitrk3, Smoc1, Snhg26,
Snx8, Sox18, Spa17, Spag5, Speer8-ps1, Spsb3, Spz1, Stab1, Stard3nl, Stbd1, Sult1a1, Tagap1, Tcf3, Tcp10a, Tekt1, Tekt2, Tekt5, Tescl, Tgif1, Thbs4, Tiparp, Tjp3, Tmprss5, Tmt1a3, Traf3ip3,
Trappc6a, Trbv1, Trhr, Trim31, Trim54, Trp53inp1, Ttc23, Ttr, Ube2t, Ucn, Ugt2b36, Vit, Xlr3b, Xylt2, Zbtb12, Zbtb8b, Zcchc3, Zfp14, Zfp146, Zfp429, Zfp58, Zfp60, Zmynd10

Down-regulated or lower (352):
Erbin, Fras1, Fam90a1b, Drd1, Gm4274, Jakmip1, D9Ertd292e, 4930528A17Rik, Inf2, Zfp51, Pura, AU018552, LOC624295, BC001981, Serpina9, Kcnab1, Slc52a3, AI314604, Cyp2a5, Egr2, 6430500C12Rik, Serinc5, Mir1949, Mal, Gm10750,
Aldh1l2, Mog, D330040H18Rik, Gpr149, Sinhcaf, Map10, AU018740, Shisa4, Chic1, Akr1c14, Gm2136, Sh3rf2, Rasgrp2, Gm6556, Fos, Lncpint, Neu2, 2900072G11Rik, Gm10482, Rem2, Reg1, 9930024M15Rik, Ido1, Dennd4c, BB086117,
Leng1, Nek11, Clec4f, Gfra1, Penk, Mir1931, Ecrg4, Ccdc42os, Fa2h, Far2, Zer1, C230037E05RIK, Klhl2, Ppp1r14c, Zic1, 1500004A13Rik, Pvalb, Elovl2, LOC100505062, Kcnt2, A230061C15Rik, H2-T13, Clec4a2, Ddx4, Lipo1,
Pde1b, Brs3, Upb1, Zc3h4, C030011L09Rik, Lingo3, C030048H21Rik, Rarb, Kcnq5, Ugt8a, Gm2590, BC022960, Ccr6, Malat1, Tac1, Myoc, Spx, B3galt1, 9030622O22Rik, 2900027M19Rik, Pcp4, 3930401B19Rik, Gm8267, Efhc2, Slc25a31,
Gm7854, 1200016E24RIK, GM19586, Pmch, Mageb16, Or6e1, Flywch2, Strip2, Myrf, 4933401H06Rik, Zfp1006, Zfp983, Adamts4, Onecut2, Gm7008, Tagln, 2900022M07Rik, Sult2b1, LOC552908, 4930595D18Rik, H2bc18, Abcb10, Tmod1, 4930597L12Rik, Gm14326,
C77626, Gng7, 5330423I11Rik, Cd96, Hpca, 2610027H17Rik, Syndig1l, Dkk2, Scn4b, Rmst, Dmkn, Arg2, Rhoj, AU019559, Frs3os, Gpat3, Kcnj13, Dennd5b, Hypk, 2310050P20Rik, F5, Rell1, Plekhh1, Ogn, Thbd,
Gm8273, Gprin3, Htr4, Popdc3, 6330436F06RIK, Gpr6, 4732496C06Rik, LOC102640985, Actn2, Cyp3a44, Drd2, Meis2, Erich6, 9330112F22Rik, Golm2, Isl1, Tmem63a, Dusp6, Lhx8, Rps13, Nexn, Klk6, Ptgs2, 9530086O07Rik, Foxp1,
Aspdh, Ctsq, Robo4, Cpa6, C030004M13Rik, Cacna2d3, Ifi30, 5730521K06Rik, Gm7536, Zeb1os1, Rgs9, Calml4, AU015892, Ppp1r1b, Wfs1, Ier5, Zfp420, Derl3, Rps9, Crip1, Adamts20, Stk26, Cap1, Tnc, Fgfbp1,
H2ac23, BC016579, Mllt3, Tsks, Fbxo32, Astx5, Sgpp2, Nanog, Mlf1, D930050J11, A230055J12RIK, 1700028N14Rik, Vax2, Rbks, C78859, Rint1, Adora2a, Aox3, 5930427L02Rik, D5Ertd255e, Sema3e, Spock3, 5330417H12Rik, Pou5f2, Zswim6,
Hoxb6, Snord89, Gm11772, Gm38457, Il9r, Abi3bp, Gng11, GM19773, Pla2g4e, Stk25, Csf2rb2, A330023F24Rik, AA407881, Aldh1a1, LOC553093, Cckar, Igf2, 9430027B09Rik, Gpr155, E030016H06Rik, C77949, C79657, Sv2c, B230219N05Rik, Gpr88,
C330006P03Rik, Syt2, Samd5, Slc35d3, Pdia5, Htr1d, Pdcd5-ps, Gm19710, Celf3, Zscan29, GM19913, Fli1, Fam228a, Sertad4, Mctp1, LOC100504796, Egr1, LOC102639841, Gm5879, 2310035P21Rik, 1500032P08Rik, Psg28, Uevld, 2310076G05Rik, Ano3,
Sstr1, Gm6297, Crh, Vstm4, Gm5891, LOC100040645, Col11a1, Tas1r3, Ermardl1, 9130230N09Rik, Pm20d2, Gm15527, Hsf2, Pop4, H2-T7, C130090I23Rik, 5830408B19Rik, Cldn11, Tmem87a, Arpc2, Folr1, B430203I24Rik, LOC100045292, 9930031P18Rik, Smc2os,
Cox7a1, BB045044, Slc13a4, Mmp13, C230011H18Rik, E130116L18Rik, Pde10a, Grm4, Atraid, Mir138-2, D10Ertd709e, Gm13238, Osbpl8, Ppp1r14a, Slc10a4-ps, 1200015M12Rik, 2210418O10Rik, Pls1, Cdh7, Slc5a7, Rab32, 1700091H14Rik, Pou3f1, Zfp536, Zfp939,
Cox7c, 9630010G10Rik, IMAGE:619641, AA409368, Pilra, Shb, Spp1, Dmtf1, Fndc3c1, Npas4, Gas5, Robo2, A730073F16RIK, Il33, Gm16233, Cyp2s1, Esrrg, C77673, Mki67, Pdlim2, Rasd2, Mtmr7, Snord47, Sycp3, Insig1,
Gm19521, Rbms1
